Set: Bscl2-Deleted Mature Brown Adipose GSE145070 1
Species: Mus musculus
Database: Enrichr library RNAseq Automatic GEO Signatures Mouse
Study: GSE145070
Set type: genes differentially expressed between conditions of a GEO RNA-seq study

Up-regulated or higher (250):
Sox4, Trim66, Slc40a1, Mgat5, Ctss, Xbp1, Hspb8, H2-DMb1, Tmem119, Atn1, Adgre1, Cd300ld, Lhfpl2, Net1, C1qa, Prdx6, Sdf2l1, Cpt1a, Arrdc3, Slc41a2, GM14548, Penk, H2-Ab1, Gm42715, Lilrb4a,
Pianp, Lgals9, C3ar1, Ppp1r3g, Clec12a, Lgals3, Ms4a14, Gfra4, mt-Nd4, Cerk, mt-Nd3, Gm5272, Sgms2, Fcer1g, Timp2, Soat1, Mtmr14, Pirb, Ckb, Tgif1, Ankrd33b, Gm5859, Itih4, Mettl27, Tmem263,
H2-T22, Map1b, Dock2, Gm28438, H2-Eb1, Fcrl2, Irf5, Nav1, Atp6v0d2, Ctsh, Gm2244, Asl, Ccl6, Syk, Cd68, Plek, Orc2, Stab1, Ptafr, Aff3, Il6ra, Pam, Ceacam20, Anpep, Extl1,
Tbc1d9, Capg, Fcgr3, Rnd3, mt-Co3, Dpep1, Kng2, Cited2, Hp, C1qb, Rps12-ps3, Mreg, Alcam, Gm7694, Prex1, Phf6, Acsl4, P2ry14, Tnfaip2, Npr3, Tceal9, Arl11, S100a13, Il7r, Itgb2,
Rab7b, Gm14416, Hsp90b1, Bst2, Cyp1b1, Tyrobp, Il1rn, Gpnmb, Tesc, F2r, Nrip2, Cybb, Atg101, Abcg3, Cbarp, Srpx, Lyz2, Mmp12, Plin2, Ly9, GM10160, Pck2, Ces2g, Npr1, Akr1b10,
Ms4a7, Sh3bp2, Gm14111, Cd53, Mmp28, Anxa1, Calu, Atp6-ps, Steap4, Rassf4, Sesn2, Plscr2, Gpc1, Pdgfra, Mrgprc2-ps, Ust, H2-K2, Eif1a, Lum, Usp6nl, Rpl27-ps3, Fam222a, Gfra1, Emb, Htra3,
Slc37a2, Ifi27l2a, Orm3, Fbln7, Adcy7, Maf, Sirpa, H4c8, Ccl9, Tlr7, Pkp2, Cd300c2, Kirrel1, Cd300lb, Arhgap42, Hoxc4, LHFP, Cyba, Ugt1a7c, Clec4a2, Gm7816, Pycr1, Irf8, Man1a, Ugt1a6b,
Cyp4f18, Map4k4, Rassf2, Klhl29, Cd34, Sec24d, Stk38l, Rpl10, mt-Co1, Gas1, Slc23a1, Gm7745, Bcl2a1b, Nherf1, Gss, Plac9, Lcp1, Nnmt, Ifi211, Cxcl16, Sat1, Crip2, Clu, Cd44, Slc11a1,
Unc5a, Rpl36a-ps3, Nupr1, Cd244a, Dusp15, Bmp2, C1qc, Gmpr, Ninj1, Flacc1, Metrnl, Slc15a3, Gm13340, Myo1f, S100g, Msrb1, Phgdh, Nrbp2, Mfge8, Lilrb4b, H2ac19, P2ry6, Ikbke, Wdr91, Trem2,
Snx21, Rgs1, Slc1a4, Mpeg1, Itgax, Serpinf1, Gm28661, Tmem176b, Tlr13, Clec4d, Arhgdig, Cacna1a, Gch1, Atp1a1, Mmp14, Cd74, Myof, Tmem41a, Ccl21d, Plekhg6, H2-Aa, Ear2, Nrros, Lyz1, Fndc10

Down-regulated or lower (250):
6430550D23Rik, Aatk, Abcb10, Aco1, Acot1, Acot4, Acp2, Acsl5, Acss2, Actr6, Ahcyl1, Aldh2, Als2, Amd-ps3, Amy1, Aoc3, Aplp2, Aptx, Por, Arhgef40, Arxes1, Arxes2, Asic3, Atat1, Atrn,
B4gat1, Bbof1, Bbs2, BC067074, Bcl9l, Bhlhb9, Bscl2, Capn2, CCL21C, Cd163, Cd164, Cd200l1, Cd302, Cd59b, Cd99l2, Cdc25a, Cdkn1c, Ces1d, Ces1f, Chn1, Cidea, Cideb, Clic4, Cmbl, Col23a1,
Crat, Cxadr, Cyp4b1, Cyp4f13, D2hgdh, Dag1, Dalrd3, Ddhd2, Dgat2, Dhrs7b, Dipk2a, Dlgap1, Dnaaf9, Dnajb3, Gpt, Dyrk1b, Echdc1, Echdc2, Eci3, Eef2kmt, Ehmt1, Eif4e3, Emc1, Enpp5, Entpd5,
Erlin2, Esyt1, Fam161b, Fam163b, Fem1a, Fer1l6, Fgf14, Fkrp, Flnb, Ganc, Gja1, Gm11550, Gm12091, Gm13135, Gm14113, Gm16439, Gm16470, Gm18822, Gm19203, Gm20532, Gm20683, Gm21778, Gm2223, Gm2a, Gm3264,
Gm45234, Gm5526, Gm6161, Gm6283, Gm6463, Gm6710, Gm8365, Gm8756, Golim4, Gpd2, Gprc5b, Gpx8, Gramd1b, Gsk3b, Gsta4, Gtf2i, Gypc, Hacl2, Heatr5b, Hif1an, Hmgb1-ps3, Hmgb3, Hsd11b1, Ift172, Il17re,
Immp2l, Jmjd8, Khdrbs2, Kidins220, Kifap3, Lpcat3, Lrpprc, Mars1, Mavs, Met, Miga2, Mmd2, Mnd1, Mnmip1, Mogat1, Mpzl2, Mrpl32, Mrpl49, Mrtfb, Mthfd1, Myh10, Nat8l, Ncoa4, Ncoa6, Ndc1,
Nectin2, Neurl4, Nrip1, Ntrk3, Or2y7, Osbpl1a, Pank3, Paqr9, Pcyox1, Pdha1, Pdk1, Pex5, Pgam1-ps2, Pigg, Pitpnm2, Plxna4, Pomgnt1, Pomt1, Ppara, Ppp1r10, Ppp1r3b, Ppp1r3d, Ppt2, Prkar2b, Prorp,
Prrc2b, Prxl2a, Ptbp2, Pus7, Ralgps2, Rap1gap, Rap1gds1, Rcbtb2, Rhot1, Rnf24, Rogdi, Rorc, Rreb1, Rtn4, Sack1a, Scamp1, Scd1, Scn2b, Sh2b2, Shmt1, Siae, Sirt5, Slc15a2, Slc15a5, Slc16a10,
Slc16a7, Slc24a3, Slc25a1, Slc27a1, Slc27a4, Slc44a3, Slc6a2, Smarcc2, Smoc1, Snx14, Sorbs1, Sorcs2, Sort1, Sowahc, Srl, Stim1, Strip1, Styx-ps, Suox, Surf1, Syngr1, Tbc1d16, Me1, Tdrkh, Tecr,
Thap12, Thap2, Thrsp, Timm21, Timm22, Tkt, Tm7sf2, Tmem109, Tmem143, Tmem201, Tram2, Trib1, Tspan18, Ttc28, Ttll3, Vegfb, Vmn2r30, Xlr3b, Xrcc1, Ybx2, Yjefn3, Zfp219, Zfp235, Zfp768, Zmym4
